CPC005 A375 6H-manumycin a-10.0
Homo sapiens, Enrichr library LINCS L1000 Chem Pert

Set type: genes differentially expressed after treatment with a drug or compound
Resource: https://clue.io/

Up-regulated or higher (167):
ABCA5, ABCA6, ABR, ACO2, ADAMTS7, ADCYAP1, AICDA, AKAP8L, AKAP9, AKR1B1, ALDH3A1, ALG12, AMPH, AOX1, AP2S1, APOC1, AQP1, ARHGAP33, ARHGAP35, ARHGEF6, ASRGL1, ATP2B3, ATP2C1, ATP5MJ, ATP6V0A1,
AURKA, BBX, BCL6, BCLAF1, BSPRY, C11orf71, C2orf42, C5, C6orf62, CALU, CASP1, CAT, CAV2, CBLL1, CCDC59, CCL25, CCND1, CCR9, CD44, CEP104, CFH, CHCHD7, CHD8, CLEC16A, CNOT3,
CNOT8, CNTN1, COPZ2, COX7B, CRYGC, DICER1, EHD1, ELAC2, ELOVL2, EN1, ENDOU, EPS8, EPS8L1, ERG, FBXL12, FOXC2, G6PC2, GAPDH, GOLGB1, GPR107, GPR22, GTF2E2, H4C4, HEMK1, HIGD1B,
HIGD2A, HNF4A, HNF4G, HNRNPAB, HOMER2, HOXB8, HSP90B1, HSPH1, IFI44L, IGHM, IGLL1, IGLV6-57, IKBKB, ITGB3, JPT2, KLHL26, KNL1, LAP3, LDLR, LLPH, LRPAP1, MELK, MNAT1, MPC2, MPP3,
MSX1, NABP1, NABP2, NOS3, NOTCH1, NOX4, NPAT, NPBWR2, NPEPL1, NPHP4, NPR2, NPTX1, NQO2, NR0B1, NR0B2, NR2F6, NREP, NRIP3, NUDT7, ODR4, OR10H2, P4HA2, PATJ, PGAM1, PHGDH,
PLCB3, PMAIP1, PMP22, PNLIPRP2, POU5F1P4, PPP1R14B, PRCP, PRY, PTK2B, PTMA, PTPRF, RARB, RASGRP2, REEP4, REEP5, REG1CP, RFC5, RHOV, RPA1, RPS6KB1, RREB1, SERPINB13, SMNDC1, ST3GAL6, STXBP2,
SUV39H1, TAF4, TBC1D1, TBC1D9, TCERG1, TGFB2, TLCD3A, TWF2, UBE2C, UTP14A, VEGFA, WASHC3, ZNF586, ZWILCH, ZWINT, ZXDB, ZXDC

Down-regulated or lower (48):
ABCB6, ABCC6, ADRA1B, ASAP3, ASF1A, ATP6V0E1, CAPN6, CARMIL1, CASKIN2, CEP97, COPE, DNAJC2, DNM3, DRAM1, DSCR4, DUSP3, DYNLL1, EBP, EGFR, ERAP1, FASTKD2, FDFT1, HROB, HSPA13, IGF2R,
IHH, JMJD6, KIF14, LIPA, LMF2, LPCAT4, LYN, MAMLD1, MAP3K12, MTERF3, NRAS, NUP188, PALLD, PLEKHH3, POP4, PSMB10, RAC2, RPN1, SATB1, SESN1, STAT5B, SUGCT, TLE6
